Organism: Homo sapiens
Source: CM4AI KOLF21J CRISPRi Gene Perturbation Atlas, Harmonizome

Up-regulated genes (291):
LILRB3, EFCAB3, NPIPB7, NRN1, ZNF827, ZBTB25, C9orf43, HCST, SERPINB3, P3H1, C10orf120, NHLH1, TNNI1, CCER2, SPHKAP, APBB3, IL12A, SELE, DHRS11, APLN, SLC67A1, HTR4, TNFAIP3, TPTE2, CATSPER1,
OOSP3, FAM240B, ZNF804B, TAX1BP3, XKR7, ARHGAP20, SH3RF2, DNAJC27, SEPHS1, MST1R, REC114, C10orf67, SCNN1G, GGT5, XKR4, ADRA1A, SOX30, MIOX, FABP12, SIRAL2, NEU4, SYT1, CARD14, THPO, INHBA,
FHIP2B, PRRC2A, ESR1, PAIP1, DNAAF8, GLYAT, PCDHB10, UQCR11, RNF180, TMEM17, MUC16, NAP1L5, RBPJL, SART3, SMAD3, SLC22A13, CDK6, CLEC6A, TBPL2, PTBP2, ACSM6, RBL1, MRLN, TAS2R30, PLCXD2,
HAPSTR2, NPIPA2, SDC2, SPMIP2, CERT1, ASGR2, ZNF358, POLDIP2, ANKRD13C, PLEKHM3, TGM7, LHCGR, RB1, AGT, INKA1, GALNT8, PKD1, LAMB3, MADCAM1, SMCO3, DMAC2, HUNK, FFAR4, ABTB2, PABPC1L2A,
TMPRSS13, BMP5, S100B, PLCXD3, INSM1, BTBD7, POU3F3, TP63, ZNF750, ADGB, GCOM1, SCAMP4, CYREN, BHLHA15, RHCG, ELAPOR1, DHX16, ALS2CL, DDTL, GPR179, DCC, GAP43, PRSS3, LOC122526780, CCDC178,
ENKUR, SHBG, TYRP1, ASCL3, VAPB, SOX21, C1QTNF8, NUDT18, CENPE, FAM209B, PCF11, PLA2G4A, IP6K3, PKP3, CNTFR, CXCL17, NRIP1, ZNF649, CIBAR1, OR4D9, ANAPC2, SNRK, FAM131C, SGK2, ERF,
CNTN6, ARL14EPL, PTGS1, GARIN1A, CHRNB2, ALCAM, USPL1, SHROOM1, USP50, GABRA1, COL8A2, GDA, STRN3, OR13G1, EFHB, BIN2, FGF10, FER1L6, RAB39A, ABCG4, PRDM6, AP1M1, CDRT15L2, MFAP5, TMEM215,
CCNP, ORM2, NLRP7, MARK3, BTBD16, LAMP5, KIAA1671, GALR3, KLHL33, CEP95, CDKN2D, SCGN, CSPG4, VAV1, GLB1L, RBM33, GYPE, CRB1, DCAF12L1, ADAM7, RAVER1, STAB1, RARS2, KCND3, IL21R,
TDRD1, BAAT, TSGA10IP, TMPRSS7, THEM5, CHRNA9, UHRF1, ARL5C, ENDOD1, FAM86B2, MEI1, THSD4, FNBP4, RAB40C, ZCWPW2, TREH, HRCT1, DISP2, CELA3B, NIT2, TGM6, INHBC, PTGES3L, PNPLA1, PRTFDC1,
RESF1, CD86, PNMA8B, PTGER2, HCN3, FZD1, APOBEC4, SPMIP9, HIPK4, RNF152, NSG2, SLC7A9, ASB15, LYRM1, DDX52, HRC, AKR1C3, C17orf114, FAM222B, CRISPLD1, H2BW1, AQP3, PDGFD, LKAAEAR1, TCP11L2,
MAP1LC3B2, IGSF22, WDR64, NXPH3, PSAPL1, GADL1, NKAIN4, INHA, SPDYE6, IDI2, NCR3LG1, SMTNL2, HRH1, NAGS, CSMD2, DXO, SLC2A7, CFAP206, SLC25A53, SLCO4C1, RASA4B, PRSS33, JUP, ACOT9, PCDHB7,
MAGIX, SLC17A6, SLC17A3, NDRG1, TMEM212, PXT1, ECEL1, GCLC, CHP1, ZBTB16, TDRD6, DYNLT2, ZEB2, NKRF, OPRM1, NEGR1

Silenced gene: TBC1D2B
